Screen: Cell-essential genes in NCI-H1693
Species: Homo sapiens
Database: BioGRID ORCS
Description: To identify gene hits at an FDR < 0.05, ORCS estimated FDRs for the CERES Avana dataset using customized gold-standard positive and negative sets of genes. The custom positive set included genes essential in at least 90% of cell lines in both the CERES Avana dataset (PMID:29083409) and the 10 lines included in Bertomeu et al. (PMID:29038160). The custom negative set included genes essential in zero cell lines from one of the two datasets and in <=10% of the other dataset.
Cells: NCI-H1693 (Lung Cancer Cell Line)
Setup: Timecourse, 21 Days
Phenotype: cell proliferation
Library: Avana (CRISPRn, knockout, Cas9)
Format: Pool, negative selection
Genes scored: 17670
Analysis: CERES
Hit criterion: Score.2 (FDR) < 0.05
Study: Meyers RM (2017), PMID 29083409

Hits (1749):
RAN CDC123 SNRPD1 SARS1 PSMA6 POLR2L PSMB3 SMU1 CCT3 PHF5A PSMA1 PSMB5 PSMD14 RPL23 PSMA5 PSMA3 SF3A1 GINS2 PRPF19 PSMD7 BUB3 RPL37 SNRNP200 KIF11 COPB1
EEF2 RUVBL1 EIF2S1 SNRPF POLR3A RPL12 POLR2E SNRPD2 YARS1 TBC1D3C XAB2 UTP4 VCP DBR1 FARSB LSM2 MASTL POLR2I ANKLE2 UTP15 CDK1 RPL18 YRDC POLR2J RRM2
KPNB1 ETF1 SF3B4 SDE2 KARS1 SS18L2 RPS29 PSMA2 HNRNPK BUD31 ATP6V1F RPS20 PFDN2 NARS1 SF1 SF3A2 WEE1 RRM1 ESPL1 PDRG1 NEDD1 BUB1B PCNA POLD3 RPS11
PAFAH1B1 TOP2A XPO1 CDCA8 COPS6 SF3B3 LRR1 ATP1A1 DDB1 CDK7 RPL9 ATP6V0C CDC27 TXNL4A PUF60 DHX37 RACK1 NUP133 RPL4 ATP6V1A NIP7 SEPHS2 ANAPC11 DHX8 PSMB4
POLR3B RUVBL2 TUBB RCC1 ECD CDC16 ORC6 RPS6 LSM7 SFPQ RFC2 RNGTT RPS13 COPB2 SEC13 MAK16 NUDT21 ALG11 POLR1C SYS1 DDX49 RFC3 SPC24 RBM22 RPL24
DTL COPA AARS1 USP5 RPL11 RPL27 KIN ZMAT2 SNRPB GTPBP4 TARS1 CIAO3 LUC7L3 PRPF8 SRSF2 INTS11 CCT4 DTYMK RPL14 ATP6V0B TRAPPC3 LTO1 NEDD8 RPS9 WBP11
PLK1 FAU CHAF1B PSMA7 UBL5 DDX55 PSMD6 SAE1 NUP43 PRPF38B PSMB6 EIF3A ISY1 SNRPE RAE1 DUT RPA1 MED8 ARL2 SMC2 VPS25 POLR2A MMS22L CHMP6 WDR43
ALDOA ZBTB11 SLU7 GGPS1 TBC1D3H PPWD1 RNPC3 SUPT6H SBDS CDC20 TRNT1 SNRPA1 RPL19 POLR3K RPL7 PRPF38A DONSON DNAJC17 NUP93 PSMD4 AIRIM XRCC6 NCBP1 CHEK1 EIF2B3
SBNO1 GPN2 MTOR MED30 IARS1 TBCB TXN POLE YJU2 MTBP RPS16 CSE1L POLR3H EIF3G WDR82 RPLP0 ATP2A2 TUBGCP2 UBE2M LYRM4 NSF PRELID1 SF3B5 COPS5 TANGO6
ATP6V1G1 RPLP2 TUBG1 SNAPC1 CUL1 MCM5 CDC45 POP5 TRRAP ACTL6A NCBP2 TAF6 SEC61A1 HSPA9 TCP1 RBM25 CDK9 LSM8 CRNKL1 TRAIP RBM17 RABGGTA NMD3 NFS1 BRF2
NAA50 PMPCA WDR18 BUD23 ECT2 PDCD2 SRP14 SRP54 SNU13 ZNF830 POLR3F DYNC1H1 SRSF7 NUS1 INTS3 ELL PRPF31 MCM7 CPSF4 AURKB TSR1 PPA1 DHX15 PSMC3 SRSF11
TRMT112 RPL10A GPN1 NUTF2 MVK UBTF MTREX RPL32 NDC80 POLR2B U2AF2 CDC5L POLE2 BMS1 NOP58 PRIM1 SNRNP70 QARS1 RPL18A RSL24D1 BIRC5 METTL16 TOMM22 RABGGTB EIF5
GINS1 U2AF1 POLR1A THOC7 HNRNPH1 AURKA DDX54 CNOT3 MED11 DDX56 NUP85 POLR2D CARS1 CDC23 EIF3CL GUK1 CLNS1A NCAPG2 CENPN RBM8A TRAPPC1 SNRNP25 FBL RPL8 SRSF3
PRPF6 CCT2 PSMA4 TPX2 RPAP1 NOP2 COPG1 RPL3 PELP1 THAP1 EIF4A1 BORA EIF3D DYNC1I2 TUT1 EIF3I WDR77 NUP98 SF3B2 DDX47 UTP20 RPL17 PSMG4 SENP6 UPF2
NIFK MCM2 RRP12 ATP6V1B2 SNW1 CKAP5 ZNHIT2 USP36 RPL27A CHMP2A CWC22 IK NOL10 PDCD11 EIF1AD NUF2 RPS27A CHERP EIF4A3 WDR3 HAUS1 SPOUT1 RPL7A SNAPC2 COPS4
COG3 CDT1 ERH KRR1 PMPCB NOP56 PSMD13 NAPA NPLOC4 CDC6 DHDDS EXOSC8 SAP30BP POLR2C EIF3E HSPA5 SMC4 FOXD4 ISCU UPF1 TRAPPC11 TONSL CCNA2 RPS19 NCAPG
HDAC3 PPP1R8 PRMT1 GAPDH CIAO1 PPP1R12A SMARCB1 CENPW VPS54 ILF3 PSMB2 RMP64 SRBD1 HEATR1 YKT6 RPL23A FCF1 GTF2B PFDN6 CENPK SACM1L MARS1 RPS15A SYMPK COPZ1
NCAPD3 CIAO2B CACTIN RPS28 ANAPC2 ZPR1 SNAPC3 NMT1 ALG2 NAE1 TLN1 RPL35 PSMD2 CLP1 CEP43 SPC25 NUP107 PRPF4 CLTC GPN3 TUBGCP5 DAD1 DNM2 NOC3L DDX10
NACA DDX41 EXOSC4 CTNNBL1 SNRPG XRN2 POLD1 RAD21 PRELID3B PHB2 CDIPT RFC5 CRCP FEN1 CNIH4 SART3 SOD1 PRC1 CPSF1 TUBGCP4 WARS1 U2SURP URI1 TIMELESS PCBP2
TIMM10 HNRNPM ARIH1 URB1 KANSL3 AQP7 DDX20 CFAP298 NCAPH2 SAP18 INTS9 SNRNP35 NVL VARS1 RACGAP1 SNRNP27 PRMT5 DYNLRB1 VPS51 ELOB GSPT1 SCFD1 RPS17 CHAF1A EFTUD2
AP2S1 NAPG THOC1 RPN1 WDR12 EIF3B ANAPC4 SUPT5H POLR2H PSMD11 SEPSECS VPS28 MYC WDR7 BYSL PIK3C3 EPRS1 SF3A3 ABCE1 HSPE1 TNPO3 HAUS5 IMP4 SSRP1 PPIL2
NAA35 NAT10 NRF1 SRRM1 GEMIN5 AP2M1 GTF3A PCBP1 UROD ZNF492 SMG5 CDC37 RPAIN CCND1 BANF1 ILF2 CAPZB AFG2B CRKL RPS8 COPE CDC42 COPS3 CENATAC SNRPC
ANKRD20A2P PAM16 PSMB1 WDR55 BCAS2 GTF2E1 NUP205 SLC7A6OS ARFRP1 TRAPPC5 RBMXL1 RANGAP1 TFRC FERMT2 IMP3 TTC27 CDC7 PMF1 PSMD1 WDR75 CPSF3 DDX42 RPL31 POLR2K TAF1C
YAP1 WDR74 MAD2L1 PSMC5 BCLAF1 ELP5 DHX33 GINS3 PCF11 PSMC6 AHCTF1 ACO2 NUP62 RPS24 HINFP SMG1 BRIX1 UBE2I TRAPPC4 OSGEP LONP1 UBR4 MAT2A WDR5 NOL9
PSMD3 KRI1 RPTOR EXOSC2 ELP6 UTP3 RPS3 RPP30 RNMT TSG101 RPP21 RBM19 RSL1D1 ESF1 INCENP NOC4L IARS2 INTS5 EEFSEC VIRMA RPS12 HARS1 EEF1A1 RRS1 CCDC174
KAT8 INTS4 EIF4E TUBGCP3 RBM14 MED22 CSNK2B RBBP6 HNRNPC MFAP1 ANAPC1 INTS7 AQR SF3B1 YARS2 NLE1 RPS18 USPL1 RBBP5 CTDP1 DPH3 PAK1IP1 TBL3 MDN1 PPP1R10
MCM4 PWP2 EIF2B2 SNAPC4 KRABD5 GOSR2 CCNB1 RPS25 BANP RPL37A RPS14 IPO7 SEH1L GPS1 NOB1 PPAN ALG14 GGTLC2 COPS8 KCMF1 UBA2 PRPF3 HMGCS1 GJA3 PSMG3
GMPS DARS1 H2BC11 RPP40 NUP214 SUGP1 EXOSC6 JAZF1 CCNH NOL6 UNC50 IPO13 VPS13D RAD9A GBF1 WDHD1 LSM3 NSMCE1 CPSF2 EBNA1BP2 RPS15 RPA2 PPP4C RPL5 POLR2F
TINF2 MED4 RBM39 GNL2 GINS4 DHPS SNRPD3 PTPN23 RAB6A TAF5 IPO11 TPI1 PSMC1 ZMAT5 CHCHD4 RPL13 UBE2N EXOSC5 NSA2 MIS18BP1 NRDE2 RPA3 METTL14 RPS3A NDOR1
RRN3 NSMCE3 TBCD HAUS6 DDX24 NAA15 MED9 TAF7 SLC39A7 TBCA GNL3 DCTN5 ELP1 INTS1 CTCF POLR3E ST20-MTHFS CSTF1 PLRG1 ATR NHLRC2 MED6 NRBP1 DCTN3 RAD51
RPL36 POLR2G NELFB PKMYT1 TOPBP1 NOM1 ZC3H8 MIS18A RPP14 SMC3 TICRR CDCA5 TRAPPC8 PAF1 CHD4 TOP1 SUPT16H COASY CMPK1 MNAT1 SMG6 TMED7 NXF1 GRPEL1 RPAP2
RPL6 PGD LSG1 GET3 VPS52 CUL2 MRPS21 NOP16 TOMM40 POLR1B TRIAP1 EP400 RBM28 GARS1 TTF2 RCL1 NFYB CIAPIN1 ITGAV ARCN1 SEC61G LTV1 GPX4 UBA3 RBBP8
SYF2 NOL8 SNAPC5 ERCC2 NOP10 DMAP1 CTU2 GRWD1 UBE2L3 USP8 PSMD8 ITGB1 TMA16 EIF6 FBXO5 FAM25G LSM4 MRTO4 MED26 ATP6V1C1 RPP38 TBCC UBAP1 ADSL RNPS1
COG2 NUP160 CDC40 BOP1 PES1 BRF1 MMS19 RPL38 SOD2 EIF4B TPR RAD17 TSPYL5 CPSF6 URM1 FARSA SSU72 PSTK MPHOSPH10 SFSWAP CDC73 SON EWSR1 SNRNP40 RRP7A
PSMC2 SPDYE1 POLA2 PPP1R2 TTI1 SMC5 RPF2 MCM6 DNAAF10 SASS6 PABPN1 ZNF559 NOL12 PPP6C TERF2 KIF23 THOC5 ZNF207 MVD RPF1 CHMP5 CYCS IFITM3 DIS3 POP1
DDX18 DDX23 MAGOH RTF2 HNRNPL PDAP1 WDR48 SUPV3L1 ACTR8 DPAGT1 GTF2A2 CEP131 SCAP RPS2 NAA25 MED21 STRIP1 TEX10 AFG3L2 NUP155 LSM6 RFT1 RRP15 RPL26 UQCRH
TAF10 EIF3M BAP1 CINP ACTB COG4 PTPA BRCA1 TMED2 MOCS3 CNOT1 MED17 POTEG SMARCA2 RPL15 FMC1-LUC7L2 LARS1 PEX1 PSMD12 POLR1E C9orf78 PAXBP1 BRD4 EIF4G1 SMN2
PPP2R3C TUBGCP6 TOP3A OR1J1 FDPS COPS2 CSTF3 ANAPC5 NUP153 PCID2 HGS AFG2A GMNN CEBPZ PIK3R4 PSMG2 HNRNPU EXOSC7 SEC16A HYOU1 SEM1 PREB MEPCE RNF4 KLC2
HSPD1 RCC1L SNIP1 SRP68 PSMB7 ZC3H18 PGS1 NAA20 GEMIN6 CDAN1 RAC1 YBX1 NUP88 SMNDC1 MAD2L2 GLE1 ATF4 POLR3C SPRTN TTK UBA52 METTL3 PHB1 TTC1 RPSA
DDX11 H3C15 LENG8 RAD51D PPARGC1B PPIL4 VHL EIF2B1 MYO1H SHQ1 ARMC7 CCT6A ACTR1A KTI12 FAM86B1 TGS1 RGPD6 FAM32A TRPM7 GMPPB LAMTOR2 KNL1 NOP14 TFIP11 WAC
RPLP1 DCTN6 NOP53 SNUPN CENPC TMEM258 GFER PPP1R11 PWP1 XRCC5 XRCC2 WTAP EIF3F SPDYE2 IMPDH2 PRPF18 EIF2B5 RBM48 RPL34 NFYC IYD SF3B6 KIF20A BUB1 ZNG1B
RIOK2 SRSF1 ACTR6 BRCA2 HAMP COG1 AGAP6 RTF1 CCDC86 COG7 RPS23 CCT8 CFDP1 TIMM44 NCAPD2 XRN1 FIP1L1 YJU2B HMGN2 POLR1F SEC61B RNF40 DDX6 OR7A17 PLK4
MED18 RIOK1 ELP3 THOC3 PRPF40A SERBP1 TEAD3 TARS2 ATP6V1D TSEN2 PGAM1 HSPE1-MOB4 VMA12 OR5K2 TOE1 TBP EIF4G2 SLC9B1 EEF2KMT GTF2F2 WNK1 GTF3C1 VPS41 GTF2H1 IPO9
RTCB STIL LRRC37A3 EIF5A HMGCR ATRIP ACTR2 DCTN2 LINC03124 SGO1 EIF2B4 CCAR1 OTOP1 RPE MRPL45 TELO2 SPCS2 DPY19L2 HYPK DDX21 WDR70 INTS8 PNN TOMM20 ARGLU1
TIMM13 VPS18 KANSL1 FAF2 SKP1 CNN2 ATP6V1H METAP2 LCE1C PPIE STX5 KIF14 FUBP1 GOLGA6A RPAP3 PELO BDP1 SRP72 SPATA31A6 TIMM23 GALP NUBP1 COG6 SURF6 GSDMA
EXOSC3 NUDC ELAC2 TSEN54 UQCRFS1 SETD1A LAMTOR4 CENPH HAUS8 ZNF442 EXOSC10 TIMM9 POP4 WSCD2 POLD2 PKM GRB2 GOLGA1 ZRANB2 CDK11A PTAR1 DDX27 MRPL21 CNOT9 COX7C
URB2 NPIPA1 RNF8 CTR9 RFC4 ATP6V1E1 YEATS4 TAF2 ATP5F1D ANAPC10 CCT5 INS DPPA5 ZNG1C ACIN1 ZFP90 WDR1 FAM133B OSTC TIPIN ORC1 SART1 ALG1L1P POU5F1B HAUS4
EFL1 COG8 HJURP MYBBP1A CYP2A13 DDX51 NOL11 SEC63 ARHGEF7 STRN LAMTOR3 SMC6 CHMP7 TAF8 RNF20 RPN2 EEF1B2 KRTAP5-7 DDOST KAT5 PSMG1 NUBP2 GOLGA8K CEP192 VMA22
NUP54 BHMT2 RPL17-C18orf32 PYROXD1 SDAD1 GCN1 NBEAL1 GTF3C6 ATP5F1C ZNF253 NELFA TBCE CSDE1 ZFP69B MIS12 METAP1 TICAM2 UFD1 SRRM2 POLR3D RBM42 PHAX USP1 TXNL4B LIMS1
SDHD RBBP4 LPA ROMO1 SRRT STARD7 CNOT2 RRP1 CHMP1A MCM3 C19orf53 JTB ETFB OR2T3 SPCS3 TTI2 EPN3 PARVA CHCHD1 H2BC13 EXOC3 SNF8 CTAGE9 EIF2S2 ZCCHC9
CHMP3 RBM33 GTF3C5 UTP23 SECISBP2 PSMC4 NCAPH LETM1 AGAP5 PNPT1 REV3L TERF1 NDUFS5 RPS7 PPP1R15B MON2 YEATS2 NUCLEOLIN MED7 NSMCE2 DPF2 AKIRIN2 SRFBP1 MRGBP CENPT
NSL1 HSCB DSN1 CLSPN RARS1 ILK RBAK-RBAKDN FNTB CMTR1 DLG1 CBX1 GEMIN4 EMC3 ABHD11 TMX2 GTF3C2 ZBTB35 UTP25 BARD1 AHCY MBTPS1 CCDC59 PDPK1 SRCAP LSM5
MRPL4 SRP9 SRPRB ATP6V0D1 CTPS1 CHGA TBC1D23 CACNB3 EFR3A H3C13 GAK IFT70A RUMY2 PC ARRB1 MCM3AP OR4F4 NPAT ERVW-1 HAUS3 OR7D4 PPIL1 COX17 C1D ATP5MF
TAF3 KMT2D ORC5 RHEB RPS27 ZNF676 DHX38 NXT1 PEX6 VPS33A CRIPTO OR1D2 KANSL2 RANBP2 C1QTNF4 NUMA1 SPDL1 TAF1B OR2T4 AATF 729574 E4F1 SDHC EXOC5 PRKRIP1
STRAP CHORDC1 THAP11 POGZ HNRNPR DIAPH3 OR8D1 GTF2H2C EMC7 UQCRC2 SDHAF2 FDXR BET1 TWF1 CYB5R4 ZNF763 PNISR MRPL27 FXN VPS37B ATP5F1B CCNK CDC26 C19orf67 ZFP1
RPL7L1 XPR1 DDX19B RBX1 ZNF407 SPTLC1 OR7A10 SYT1 PTCD3 RPL28 CHTF8 ZNF317 NOTCH2NLA PPRC1 MTRNR2L8 CFL1 PLA2G10 PXN DHX36 MYADM FOXD4L6 SRF TMSB10 THG1L DDX5
ZNF254 TIMM29 NUCB1 MRPL10 ZNF383 EIF3H GTF2E2 EIPR1 JCAD INTS2 PPP2R1A TRIT1 H2BC6 UTP18 CAMLG CAND1 PSMD9 GJD4 OIP5 PPP1CB SSBP3 ACOX1 DNAJC9 LIN54 GSTT2B
NDC1 OLFML3 DDX52 EDC4 KRTAP4-2 CHLSN ZFC3H1 DOHH YAE1 GTF2H4 NOLC1 PPM1E GTF2A1 ECT2L OR4D9 WDR24 SKP2 ACTR10 H2BC4 CPNE7 SLC25A3 ITGB7 OR4A47 ALYREF CYB561D2
HSD17B4 PABPC1 MKRN1 ZNF468 GET1 MCM10 SPATA31G1 MRPL49 RPS5 ISG20L2 ABCF1 E2F6 SLC38A7 MRPL53 WWTR1 OR6F1 FNBP4 NDUFB7 PPAN-P2RY11 XPO5 DHX16 NUP58 MRPL57 IFITM2 OR1E2
TAMM41 RRP9 KBTBD4 SMG7 MED1 TPT1 NPHS1 SETDB1 PCYT1A CCDC159 HLA-C RRAGA MRPL18 RAB1B PEX26 GEMIN7 RSRC2 SLC35B1 TUBA1C PARD6B GTF3C4 BTBD9 PYM1 TXNRD1 GOLGA6L1
RPL41 RAB18 DCTN4 EXOC4 PPP1R7 PDK2 PNKP ALG1 PLEKHG3 TUBB8 PTK2 RPL29 PRRC2A KRT10 NHP2 HOXD13 ADNP NBPF3 NDUFA11 ZNF14 MZT1 CRLS1 IHO1 PRODH2 SLC7A8
UTP11 PDE4DIP ADAR EGLN2 PFDN5 ZNHIT6 PALB2 NOPCHAP1 PI4KA ZNF687 RNF123 VMP1 UBC RPL36AL MRPL54 PLGLB2 COG5 PPIA DDX59 ZNF692 EEF1G PHF12 CBLN1 BCL2L1 IL12RB2
TTC4 TPP2 ASB4 OR1J4 TPRKB VRK1 FGF10 PPY OR8K1 HMGB1 CYFIP1 ARGFX MRPL33 SRP19 ZSCAN20 RRAGD HSD17B12 YPEL5 MRPL55 PFDN1 TMEM209 LIN9 TNFAIP2 ANKRD36 ELP2
NDUFB4 NAF1 PDCD6 ZNF574 RINT1 UBXN4 LTBP3 MRPS27 MTPAP TSFM CFD SLC39A10 TRMT5 TSSK4 TUBA3D ZNF382 TSEN34 TRIM50 TNNT2 NOS1AP USP37 BCAR1 OR4S1 GOLGA8N DNMT1
IDI2 OR4E2 TARDBP KRTAP9-4 CWC27 WDR26 PSME1 ZBTB17 TIMCC RBM15 SULT1E1 DNAJA3 NUP188 FSAF1 ATP5PB PRODH DDN LRRC37B OR2A4 ANKRD11 HMGA1 ZNF24 DENR MRPS7 OR4C6
CENPA ZNF714 CDC42SE1 YY1 CWC25 CWF19L2 C3orf38 TMED8 STX18 SLC22A25 PSG8 ZNF658 KDM2A DHX29 ZNF284 ACHE SLC16A5 UTP6 PCNP FBXO42 SLC4A5 CFAP20 ANLN MRPL38 EIF1
MLST8 TFAM TGFB1I1 ESS2 ZC3H13 GTF2F1 ARID3A RNF14 MTRNR2L6 LURAP1L UBQLN4 EARS2 SNRPA GTF2H3 AK6 KCNA10 INTS6 AGAP2 UBE2C COX6C SH3RF2 NSMCE4A COQ4 SPTSSA BTF3L4
MYH9 BNIP1 WBP1 PCNX3 MRPL12 FCGR1BP CDK2 RFK MED10 MED29 OR11H1 ACSL3 RMI1 SARNP CYC1 DDX46 SARS2 CLCC1 HOXA13 CCDC144NL CADM4 H2BC14 CIT SDC1 ICE1
ELP4 COA7 GRAMD1A CBLL1 UBE2D2 DCLRE1B C17orf58 CUL3 NUDT4 NFKBIE SEC62 SMARCE1 WDR86 WAPL USP39 MARS2 CA9 EIF5B PABPN1L RPE65 CASTOR3P WDR46 ZNF273 ZNF593 COX5B
AARS2 TMED10 HSP90B1 DBF4 PSAT1 ZC3HC1 PDGFRA HAX1 RAB7A ZNF816-ZNF321P CENPE TP53RK NFRKB ANKS6 SPAG5 CCL26 MRPL16 MAU2 SKIC8 SUGT1 ZNF728 DDX19A EXOSC9 ABCB10
